Silenced gene: VSX1
Species: Homo sapiens
Database: CM4AI KOLF21J CRISPRi Gene Perturbation Atlas, Harmonizome

Up-regulated genes (225):
AIRE, AKR1C2, ALPK3, ANKRD40CL, APEX2, APOL3, AQP7, ARC, ARL14EPL, ARL6IP5, ASB15, ASZ1, ATG9B, ATOH8, BCCIP, BIN2, BLOC1S3, BTC, C11orf87, C2orf78, C4orf50, C9, C9orf152, CACNA2D1, CASP4,
CATSPER3, CD86, CEBPE, CELA3B, CEP83, CFHR3, CGB2, CH25H, CHRNE, CIMIP4, CLEC1A, CLEC20A, CLPSL1, CLRN2, CNTN1, COL4A6, CRYGN, CSMD3, CTDP1, CYP26C1, CYP2C18, DEPP1, DMRTB1, DNAAF8, DNM1L,
DPH5, DUSP5, EBI3, EDN3, ELOVL3, ENPP7, ENTR1, EPCIP, EQTN, FAM167A, FCRL5, FGFBP2, FIBIN, FMOD, FOCAD, FRG2C, GALNT8, GALP, GARS1, GDPD3, GFRAL, GJC2, GLI4, GLT6D1, GNLY,
GOLGA6B, GOLGA8R, GPR149, GPR19, GRIN3A, GSDMA, H2AL3, H3-5, HBZ, HECW1, HES2, HIGD2B, HYAL2, IDNK, IFITM10, IGFL4, IL12A, IL16, IL1A, IL1R1, IL1R2, IL33, IL34, IMMP2L, INSIG1,
KCNA6, KCNJ16, KCNJ9, KHDC3L, KHDRBS2, KLF2, KLK13, LARP7, LGALS9, LHB, LHX9, LKAAEAR1, LOC122455342, LORICRIN, LOXL1, LPAR5, LPO, LRRC24, LRRC43, LRRC74A, LRRIQ4, LY6H, MAP4K5, MAP7D2, MAPK8IP2,
MED24, MIOX, MOB3C, MX1, NANOGNB, NANOS2, NKX6-2, NLRP8, NPFFR1, NPIPA8, NR1I2, NUP50, NWD2, OIP5, OLFM4, OOSP2, OR10A2, OR10A6, OR14A2, OR2A14, OR2B11, OR6J1, PCDHGC5, PDYN, PEAR1,
PECAM1, PHOX2A, PIRT, PLGLB2, PLIN1, PNLIPRP1, PNOC, POU5F2, PRDM7, PRM1, PROC, PRSS57, PTCD1, PTCRA, PTGS2, PTH, PTK6, PYHIN1, PZP, RBPJ, RETSAT, RGPD3, RPE65, RTL9, SAA4,
SCARA5, SCG2, SCN10A, SCNN1G, SEMA3G, SERPINC1, SFTA2, SH2B2, SIGLEC5, SLC18A3, SLC23A3, SLC37A2, SLC51B, SLC9A5, SLFN12L, SLITRK3, SMIM38, SOWAHB, SPATA31H1, SPHKAP, SRMS, STAP1, STMN4, SUPT5H, SVOP,
SYCP2, SYT15, TBXA2R, TCF23, TDRD5, TIGD3, TMEM191B, TMEM45B, TMEM86A, TMIE, TMPRSS4, TNFRSF6B, UCP3, USP13, USP30, VIT, VPREB3, WDR64, ZNF208, ZNF662, ZNF677, ZNF777, ZNF831, ZNF835, ZNF845
